Organism: Homo sapiens
Source: Harmonizome dataset LINCS L1000 CMAP CRISPR Knockout Consensus Signatures
Set type: gene perturbation
Association: gene-gene associations by differential expression of gene A following perturbation of gene B
Measurement: gene expression by L1000 assay

Increased expression (250):
SFTPC, MGP, GPC3, TMSB15A, SSBP2, KIF20A, C4BPA, SFTPD, PCP4, LSM5, EMP2, SFTPA2, HOPX, GPX3, CEP15, ITGAE, SERPINF1, NMU, GUCY1A1, SPINK2, CCL19, PEG10, C7, SLIT2, CEBPA,
ALCAM, TSPYL5, A2M, ADGRF5, CPE, GNG11, SPON1, CETN2, CYP4B1, ADGRG6, AMH, HMGCS1, HPGD, CES1, BMP4, SFTPB, RAD23B, HADHA, REEP1, CRIP2, SC5D, DPYD, FASN, TMEM14B, BAD,
LMO3, NDNF, IMPA2, ELN, PTGIS, DLK1, RBM3, NPTX2, RNASE1, AKR7A2, GCHFR, CYB5A, ALDH1A2, MED28, NHS, ANXA6, TPGS2, MSMO1, IGFBP2, CD36, GUCY1B1, MFAP4, KANK2, ACAT2, SPC25,
TAGLN2, NEK2, SUV39H1, TMEM106C, PLA2G2A, RTN1, APOA1, CD52, CCNB2, TAF15, SKIC8, BIRC5, COMMD8, POLR2D, NR2F1, AKR1C2, GANAB, FXYD6, CHRDL1, LOC283683, CLU, AGR2, LSM2, AKR1C1, MAOA,
PON3, SERPIND1, KRT18, ATP6V1D, NIBAN1, BCL11A, DLGAP5, CDCA3, MYG1, WFDC2, CDKN2C, VWF, SKAP2, MYH11, G6PD, SPTSSA, PMM2, MAT2A, GUK1, RWDD1, ARID4A, CD99, TIMM17B, PLA1A, ATP5ME,
LDOC1, SUSD4, LMNB1, MPZL2, CST3, SLC2A4RG, COBLL1, RBX1, BCL7B, NETO2, NNMT, HMGB3, ADGRG2, PFDN5, LGALS1, TXNDC9, CD300A, TACC3, AP2S1, POLB, CDC45, SORL1, ADH1B, DCPS, CAPZB,
HYOU1, HP, CACNA2D2, PSRC1, PTN, RGS3, GSTM3, HGSNAT, PGD, NUCKS1, MAP7, LTA4H, SNAP29, ATP8A1, TGM2, COL18A1, CCNF, ADK, MAD2L1, PPA2, NRGN, PRKAR1A, PFDN4, MAP2K6, ABCB6,
CDC42, APLP2, RARRES2, SPARCL1, ASF1B, GNAO1, PRC1, GNG10, PPP1R3C, NFE2L2, DPYSL3, BEX3, EPAS1, ATP5F1E, PIMREG, TRAPPC2L, OIP5, C6, TBL1X, FMO2, KRT19, ENO1, ELOVL6, PIR, C1orf174,
FAM162A, CADM1, FBLN1, RDH11, DDOST, THAP7, EPHA4, CDK1, GPSM2, SLCO2A1, GGCT, PRPF19, CDC25C, CCL21, NSG1, RPA3, RNASEH2A, FRZB, TMT1A, MELK, GDE1, MXD4, AURKA, KRT8, NKX2-1,
MREG, FOXF1, AURKB, NPY, PAFAH1B3, PSMF1, TSPAN5, ESPL1, ATP5MG, PTTG1, PRMT2, GET3, HOXD1, PTMS, EPHB2, RACGAP1, MEA1, CPB2, LBR, EMC9, LSM6, VWA1, FGG, PRDX4, RPS4Y1

Decreased expression (250):
PCNA, CXCL5, TCN1, LTF, SERPINB2, MT1X, S100A9, MYBPC1, CA2, S100A8, S100P, RTN2, SCGB2A2, KRT14, MT1G, SLC39A14, CXCL8, CXCL1, ELANE, TLR4, PI3, CLC, PRTN3, POSTN, CRYAB,
CEACAM1, IRS2, MT1H, MT1F, RELB, ADM, AOC1, AZU1, CXCL3, SLC16A1, JAG1, FNDC3B, SIRPA, SLC2A5, HEPH, MAP1LC3B, STC2, S100A12, TRIM22, CAPN3, KRT17, PLAUR, FXYD3, VEGFA, INHBA,
GADD45A, GABRP, TTN, ADAMTS5, CDH17, PADI2, HBEGF, MT1E, TNNT1, H2AC6, MT2A, SCGB1D2, CX3CR1, KLHL41, CDKN1A, GRAMD2B, FGF1, CEMIP, ZNF281, MT1HL1, SNAI2, FCGBP, CLIC5, EGR1, HK2,
NT5E, CCL20, ABCA1, MS4A3, FOXO1, SAMD9, PFKFB3, PLAU, HMOX1, CHD7, LGALS4, VNN1, MPO, SATB2, DSP, PDE4DIP, SLC7A1, KRT6A, MMP8, LRP4, PMAIP1, IFI44L, MAF, CEACAM7, RAB11FIP1,
CEACAM8, ALOX5, CALB1, ZMAT3, MVP, SOD2, ACTA1, CD74, RNASE2, DLD, POPDC3, DIPK1A, PTHLH, DEFA4, DDX21, KRT81, KLF4, TIMM22, PTPRZ1, TGFA, IKZF1, TFF1, HOMER3, ANPEP, S100A7,
CHST15, BIK, OLFML2A, ADAM10, SAT1, ITGAM, ZNF395, STATH, TPM2, HSPH1, AKAP9, TPD52, MYL1, IL32, TNFRSF10B, IFI27, BHLHE41, CKM, IRF1, MFAP5, XIC, TNFSF10, RNASE3, EFHD1, TIPARP,
ETHE1, ALOX5AP, PKP2, DNAJC2, ITPRID2, GPRC5B, CCN2, PSMB8, BIRC3, RCAN1, ITGA6, ISG20, IFITM1, BAMBI, IFIT3, ATF4, NAMPT, RSRC2, EIF6, IL1RN, OPHN1, ECM1, PRG2, ZC3H12A, ZNF91,
GOLGA8A, SPRR1B, SLC30A1, GUCY2C, PMP2, BPI, MUC13, OPTN, DMPK, PPFIA1, ANKRD11, NRBF2, SLC2A10, NAT1, SERPINB5, MXI1, KRT23, C1GALT1, IFIT1, CEBPB, TUFT1, TRIP6, MARCKSL1, AQP3, FSCN1,
RSAD2, CA12, SLC12A2, SCGB2A1, MYRF, HBD, DMXL2, ZNF195, CYP27B1, MYH2, MYL2, CASP10, MAN1C1, INAVA, HSD11B2, CLIP1, FTH1, TSPAN1, CXCL11, GSDMB, MICB, MT1M, DNAJB9, ELF1, RIN2,
TKTL1, NRCAM, SOX9, SIK1, LAMC2, ARL14, PARP12, DRC9, SPRR3, RUBCNL, TNFAIP6, KLK6, LGALS3BP, TPM3, PIP5K1B, ATP2A1, CITED2, LRRC2, HLA-B, TUBB2A, CSRP3, TAP1, ABHD4, DNAJC6, PPBP

Gene list: GABRR1
gamma-aminobutyric acid (GABA) A receptor, rho 1. GABA is the major inhibitory neurotransmitter in the mammalian brain where it acts at GABA receptors, which are ligand-gated chloride channels. GABRR1 is a member of the rho subunit family. Several transcript variants encoding different isoforms have been found for this gene. [provided by RefSeq, Feb 2012] (NCBI Entrez Gene Database, 2569)
Link: https://ncbi.nlm.nih.gov/gene/2569
